# CPC014 PC3 24H-BRD-A11702965-10.0

Organism: Homo sapiens
Source: Enrichr library LINCS L1000 Chem Pert
Set type: genes differentially expressed after treatment with a drug or compound
Resource: https://clue.io/

Up-regulated or higher (131):
ACAD8 AHCYL2 AKAP13 AKAP6 ANKRD26 AOX1 ARHGAP19 ARHGAP22 ATOSB ATP6V0A1 BBIP1 BCL6 BMAL1 C2CD2L CALU CAST CD44 CDC42 CDK10 CLCNKB CNOT3 CNOT8 COCH COX7C CPA1
CPA2 CXCR5 CYP2W1 DDX60 DMWD DPT DTX2 DYNC1LI2 ECEL1 F3 FBXO9 GAL GLO1 GPR21 GPRASP3 GRK6 HSPA13 HSPA1L HTR5A HUNK HUS1 IER3 IFI44L IFNW1 IL17RC
IL27RA IMPG1 INPP5B ITCH ITGA2B ITGB3 ITIH4 ITPK1 JCHAIN KDM4A KPNB1 KRIT1 KRT5 LAPTM5 LDB3 LDLRAP1 LEPR LMF2 LOX MAB21L1 MAP2K2 MAP4K5 MAPKBP1 MAPRE3 MEIS3P1
MSX1 MTMR7 NBR1 NCR3 NEU2 NOS2 NOTCH2 NOX4 NOX5 NPAS2 NPBWR2 NPEPL1 NPY NR2F6 NR3C2 NUDT2 OGT PATJ PAX8 PBX1 PDGFRA PGRMC1 PKLR PNLIPRP2 PNOC
PODNL1 POU3F2 PPFIBP2 PPP1R7 PSEN1 PSMA7 PTMA PTN RARB REEP4 RHOV RPA1 RREB1 RTN3 SEC61A2 SHTN1 SIGLEC8 SNTB2 SPICE1 SRCAP ST3GAL6 TJAP1 TM4SF1 TP53AIP1 WFDC8
WNT7A WSB2 XBP1 XK ZKSCAN4 ZNF365

Down-regulated or lower (134):
GFI1B, CANT1, GP2, SH3BP5, ZSCAN12, CASP3, DCC, ARID4A, AP3S2, DLG1, SMNDC1, ACAT1, CEP85, EHMT1, SYPL1, RAB3GAP1, BHLHE40, DUSP3, CD86, BBIP1, ARHGAP25, DSG2, RAB11B, ELF5, HEG1,
ILK, CTSD, AMDHD2, GOSR2, ACACB, CALCA, CTRL, FBXO11, TMCO1, HAND2, ABCA6, ADRA1A, GAS2, ALPK3, BRF2, GRK5, MYL9, AMACR, STAT5B, DPYSL3, ADCY10, FAM149B1, CHIC2, CCL5, KLHL21,
BTG1, APEH, CDK9, APBB2, ZNF451, ESRRA, HOXD10, GIP, TIMP2, PSMC6, HSPH1, ADAMTS2, ABCF1, ATPAF2, CD84, CHI3L1, ZNF586, ALOX12, IQGAP1, LYRM1, JPT2, B3GALT1, GALNT2, DNALI1, CALML5,
GPR161, COL8A1, KAT6A, EIF1AX, TCERG1, NNT, IL16, CACNB1, AURKA, ARIH2, METRN, GUF1, EIF4E2, ELAC1, EED, DHRS2, CDK7, ADO, LRP10, ATXN7L1, PHGDH, CDH15, CES3, SGCB, ABCA5,
CCDC9, BTC, DAXX, C2CD2, PARP1, CGRRF1, DNAJA3, SKIC2, BICD2, CRISP3, ADAM10, EML3, ATG3, HIKESHI, ARID5B, DMAC2L, ETFA, ASPH, ZSCAN16, PRR7, CAMK1G, S100A13, CYLD, JMJD6, GNPDA1,
CARMIL1, CDON, CYTL1, COPS7A, ATP6V1D, COL9A2, CSH1, DEGS1, ACTB
